Gene list: Ivabradine (hydrochloride)_Hs 766T
Species: Homo sapiens
Database: Harmonizome dataset Tahoe Therapeutics Tahoe 100M Perturbation Atlas
Description: Ivabradine (hydrochloride) perturbation in Hs 766T cell line (Tahoe Therapeutics)
Set type: drug perturbation
Association: gene-drug perturbation associations by differential expression of gene following drug perturbation
Measurement: gene expression by RNA-seq

Increased expression (100):
- FLNB (filamin B)
- AHNAK (AHNAK nucleoprotein)
- MYH9 (myosin heavy chain 9)
- ENO1 (enolase 1)
- POTEF (POTE ankyrin domain family member F)
- MSN (moesin)
- MCL1 (MCL1 apoptosis regulator, BCL2 family member)
- ITGA6 (integrin subunit alpha 6)
- KRT17 (keratin 17)
- MYOF (myoferlin)
- MACF1 (microtubule actin crosslinking factor 1)
- DOCK5 (dedicator of cytokinesis 5)
- TPM3 (tropomyosin 3)
- APLP2 (amyloid beta precursor like protein 2)
- TRIO (trio Rho guanine nucleotide exchange factor)
- NPM1 (nucleophosmin 1)
- RPL3 (ribosomal protein L3)
- HSP90AB1 (heat shock protein 90 alpha family class B member 1)
- ASAP2 (ArfGAP with SH3 domain, ankyrin repeat and PH domain 2)
- KCNMA1 (potassium calcium-activated channel subfamily M alpha 1)
- ASPH (aspartate beta-hydroxylase)
- PLEC (plectin)
- SLC35F3 (solute carrier family 35 member F3)
- LAMC1 (laminin subunit gamma 1)
- PTPN1 (protein tyrosine phosphatase non-receptor type 1)
- CAPRIN2 (caprin family member 2)
- MYO10 (myosin X)
- LMO7 (LIM domain 7)
- HERC4 (HECT and RLD domain containing E3 ubiquitin protein ligase 4)
- PPFIBP1 (PPFIB scaffold protein 1)
- UACA (uveal autoantigen with coiled-coil domains and ankyrin repeats)
- MYL6 (myosin light chain 6)
- ANO1 (anoctamin 1)
- BCL9L (BCL9 like)
- SULF1 (sulfatase 1)
- DDX60L (DExD/H-box 60 like)
- CEMIP (cell migration inducing hyaluronidase 1)
- DNAJC5 (DnaJ heat shock protein family (Hsp40) member C5)
- SET (SET nuclear proto-oncogene)
- MEF2A (myocyte enhancer factor 2A)
- PCBP2 (poly(rC) binding protein 2)
- PSD3 (pleckstrin and Sec7 domain containing 3)
- LRRFIP1 (LRR binding FLII interacting protein 1)
- P4HA1 (prolyl 4-hydroxylase subunit alpha 1)
- EHBP1L1 (EH domain binding protein 1 like 1)
- ITGA3 (integrin subunit alpha 3)
- KIAA1671 (KIAA1671)
- UTRN (utrophin)
- HNRNPU (heterogeneous nuclear ribonucleoprotein U)
- RAI14 (retinoic acid induced 14)
- PPP1R15A (protein phosphatase 1 regulatory subunit 15A)
- UBA6 (ubiquitin like modifier activating enzyme 6)
- N4BP2L2 (NEDD4 binding protein 2 like 2)
- RPS3 (ribosomal protein S3)
- SLK (STE20 like kinase)
- EZR (ezrin)
- HIVEP3 (HIVEP zinc finger 3)
- KRT14 (keratin 14)
- DST (dystonin)
- PRELID2 (PRELI domain containing 2)
- ST3GAL6 (ST3 beta-galactoside alpha-2,3-sialyltransferase 6)
- SPATS2 (spermatogenesis associated serine rich 2)
- GPRC5A (G protein-coupled receptor class C group 5 member A)
- PDLIM5 (PDZ and LIM domain 5)
- NCOR2 (nuclear receptor corepressor 2)
- NAB1 (NGFI-A binding protein 1)
- EFNA5 (ephrin A5)
- TSC22D1 (TSC22 domain family member 1)
- NIBAN2 (niban apoptosis regulator 2)
- MTSS1 (MTSS I-BAR domain containing 1)
- DIAPH1 (diaphanous related formin 1)
- AKAP13 (A-kinase anchoring protein 13)
- RABGAP1L (RAB GTPase activating protein 1 like)
- IL1RAPL1 (interleukin 1 receptor accessory protein like 1)
- RERE (arginine-glutamic acid dipeptide repeats)
- SLC2A1 (solute carrier family 2 member 1)
- YAP1 (Yes1 associated transcriptional regulator)
- RNF217 (ring finger protein 217)
- ITPR3 (inositol 1,4,5-trisphosphate receptor type 3)
- DLGAP4 (DLG associated protein 4)
- LAMC2 (laminin subunit gamma 2)
- BLCAP (BLCAP apoptosis inducing factor)
- RASA3 (RAS p21 protein activator 3)
- RPS12 (ribosomal protein S12)
- AKAP9 (A-kinase anchoring protein 9)
- LUZP1 (leucine zipper protein 1)
- SLCO4A1 (solute carrier organic anion transporter family member 4A1)
- SOX13 (SRY-box transcription factor 13)
- DOK5 (docking protein 5)
- CDH11 (cadherin 11)
- RBM26 (RNA binding motif protein 26)
- AMOTL1 (angiomotin like 1)
- RPL4 (ribosomal protein L4)
- PICALM (phosphatidylinositol binding clathrin assembly protein)
- BCL2L1 (BCL2 like 1)
- RAD51B (RAD51 paralog B)
- ITPRID2 (ITPR interacting domain containing 2)
- ITGB4 (integrin subunit beta 4)
- ENO2 (enolase 2)
- C1D (C1D nuclear receptor corepressor)

Decreased expression (100):
- GAPDH (glyceraldehyde-3-phosphate dehydrogenase)
- CD55 (CD55 molecule (Cromer blood group))
- H1-0 (H1.0 linker histone)
- TPT1 (tumor protein, translationally-controlled 1)
- IGF2 (insulin like growth factor 2)
- HSPA5 (heat shock protein family A (Hsp70) member 5)
- CLU (clusterin)
- RPS21 (ribosomal protein S21)
- LOC112694756 (uncharaterized LOC112694756)
- CD44 (CD44 molecule (IN blood group))
- STC1 (stanniocalcin 1)
- GNAS (GNAS complex locus)
- RPS6 (ribosomal protein S6)
- S100A10 (S100 calcium binding protein A10)
- RPS24 (ribosomal protein S24)
- HLA-B (major histocompatibility complex, class I, B)
- TMSB10 (thymosin beta 10)
- VDAC1 (voltage dependent anion channel 1)
- ARF1 (ARF GTPase 1)
- ERC2 (ELKS/RAB6-interacting/CAST family member 2)
- CAV1 (caveolin 1)
- EMP1 (epithelial membrane protein 1)
- KIAA1217 (KIAA1217)
- IGFBP4 (insulin like growth factor binding protein 4)
- NT5C2 (5'-nucleotidase, cytosolic II)
- ERO1A (endoplasmic reticulum oxidoreductase 1 alpha)
- ARFGEF2 (ARF guanine nucleotide exchange factor 2)
- RPL35A (ribosomal protein L35a)
- RPLP0 (ribosomal protein lateral stalk subunit P0)
- IRF2BP2 (interferon regulatory factor 2 binding protein 2)
- IER3 (immediate early response 3)
- OSMR (oncostatin M receptor)
- GNB1 (G protein subunit beta 1)
- SDCBP (syndecan binding protein)
- RPL8 (ribosomal protein L8)
- UBE2V1 (ubiquitin conjugating enzyme E2 V1)
- LMAN1 (lectin, mannose binding 1)
- ARL6IP1 (ARL6 interacting reticulophagy regulator 1)
- RPS25 (ribosomal protein S25)
- WSB1 (WD repeat and SOCS box containing 1)
- S100A6 (S100 calcium binding protein A6)
- SCD (stearoyl-CoA desaturase)
- RPLP1 (ribosomal protein lateral stalk subunit P1)
- RPL27A (ribosomal protein L27a)
- MORF4L2 (mortality factor 4 like 2)
- UFM1 (ubiquitin fold modifier 1)
- PDIA3 (protein disulfide isomerase family A member 3)
- FSCN1 (fascin actin-bundling protein 1)
- HMGB1 (high mobility group box 1)
- YWHAB (tyrosine 3-monooxygenase/tryptophan 5-monooxygenase activation protein beta)
- RPL34 (ribosomal protein L34)
- PALLD (palladin, cytoskeletal associated protein)
- KDM3A (lysine demethylase 3A)
- NUCKS1 (nuclear casein kinase and cyclin dependent kinase substrate 1)
- UBE2H (ubiquitin conjugating enzyme E2 H)
- TM4SF1 (transmembrane 4 L six family member 1)
- RAB7A (RAB7A, member RAS oncogene family)
- ARPC2 (actin related protein 2/3 complex subunit 2)
- POLR2A (RNA polymerase II subunit A)
- RPL11 (ribosomal protein L11)
- RPS13 (ribosomal protein S13)
- NAMPT (nicotinamide phosphoribosyltransferase)
- RPS8 (ribosomal protein S8)
- YBX3 (Y-box binding protein 3)
- HLA-E (major histocompatibility complex, class I, E)
- TUBB (tubulin beta class I)
- ZNFX1 (zinc finger NFX1-type containing 1)
- LDHA (lactate dehydrogenase A)
- IRF1 (interferon regulatory factor 1)
- RPS23 (ribosomal protein S23)
- TRPC4AP (transient receptor potential cation channel subfamily C member 4 associated protein)
- MAP1LC3B (microtubule associated protein 1 light chain 3 beta)
- FUS (FUS DNA/RNA binding protein)
- RPLP2 (ribosomal protein lateral stalk subunit P2)
- AP2B1 (adaptor related protein complex 2 subunit beta 1)
- MARCKS (myristoylated alanine rich protein kinase C substrate)
- AP3B1 (adaptor related protein complex 3 subunit beta 1)
- SH3BGRL3 (SH3 domain binding glutamate rich protein like 3)
- SLC38A2 (solute carrier family 38 member 2)
- TMEM123 (transmembrane protein 123)
- S100A9 (S100 calcium binding protein A9)
- PGK1 (phosphoglycerate kinase 1)
- DYNLRB1 (dynein light chain roadblock-type 1)
- S100A4 (S100 calcium binding protein A4)
- UBC (ubiquitin C)
- SEC31A (SEC31 homolog A, COPII component)
- RAP1B (RAP1B, member of RAS oncogene family)
- WASF2 (WASP family member 2)
- RICTOR (RPTOR independent companion of MTOR complex 2)
- RAB1A (RAB1A, member RAS oncogene family)
- LGALS1 (galectin 1)
- EEF1G (eukaryotic translation elongation factor 1 gamma)
- ADIRF (adipogenesis regulatory factor)
- MT2A (metallothionein 2A)
- MAP3K2 (mitogen-activated protein kinase kinase kinase 2)
- VAMP3 (vesicle associated membrane protein 3)
- MUC5AC (mucin 5AC, oligomeric mucus/gel-forming)
- ATP1B3 (ATPase Na+/K+ transporting subunit beta 3)
- TRAM1 (translocation associated membrane protein 1)
- UBE2I (ubiquitin conjugating enzyme E2 I)
